Organism: Homo sapiens
Source: BioGRID ORCS
Library: Avana (CRISPRn, knockout, Cas9)
Format: Pool, negative selection
Genes scored: 17670
Analysis: CERES
Hit criterion: Score.2 (FDR) < 0.05
Study: Meyers RM (2017), PMID 29083409

Hits (2088):
RAN, POLE2, CHAF1B, AIRIM, RACK1, BUB3, PSMB3, MYC, RPL23, TBC1D3C, WEE1, EEF2, RRM2, PSMD14, RPS20, RPL9, PSMA3, CDC123, PCNA, RPS29, PSMA1, SNRPD1, DYNLRB1, DPAGT1, FARSB,
YARS1, EIF2S1, LSM2, NIP7, YARS2, UTP15, CDC45, POLR3A, POLR2L, SS18L2, LRR1, KPNB1, THAP1, PSMD7, CCT3, CIAO1, VCP, GINS2, ANKLE2, PPWD1, RPL37, RNPC3, POLR3H, DDX49, SF3B5,
VPS25, KIF11, PAFAH1B1, COPB1, PRPF8, RPS15A, WDR82, PSMB6, POLR2I, RPL12, SARS1, PSMA6, SNRNP200, COPS6, LONP1, GUK1, NCBP2, SRSF2, RPL24, SF3B4, CDC20, ZMAT2, TXNL4A, RPP21, WDR43,
GEMIN5, PRPF19, DDB1, RPAIN, PLK1, U2AF2, MED11, CHMP6, CDK7, MCM7, OSGEP, ALDOA, POP5, HNRNPK, ATP6V1B2, ALG2, RPL10A, SNRPF, DBR1, NEDD1, RUVBL1, TRRAP, ANAPC2, PRELID1, RPA1,
ANAPC11, COPG1, SPC24, CENPW, PRPF31, UTP4, SNRPB, SOD1, NCAPG, POLR1C, POLR3B, PSMB5, TARS1, LTO1, CDC16, SNRPE, MASTL, CLNS1A, DONSON, MIS18A, RPS11, ATP6V0C, SF3A2, AARS1, MMS22L,
ETF1, ZPR1, RUVBL2, PUF60, NARS1, RPL11, NFS1, RSL24D1, TRMT112, PHF5A, RBM25, FAU, MED30, DHX37, CCT4, NUDT21, RBM22, RRM1, ESPL1, DDX41, WDR18, PSMB4, XPO1, RFC3, ATP6V1F,
NOL6, SRSF3, CDK1, NOL10, CFAP298, TIMELESS, SF3B1, TBC1D3H, PDRG1, PSMG4, LUC7L3, RPL18, LSM8, EIF3G, RPL37A, SF3A1, NCAPD3, SDE2, HEATR1, RPS9, RPL4, DUT, TOP2A, RRP12, NELFB,
RNGTT, PAK1IP1, DHX33, NOC3L, CDC23, SNRPA1, DDX56, VARS1, SMU1, POLR2J, RPA2, POLR3K, COPA, RPL8, NDC80, RFC2, ATP6V0B, RPN1, RPS28, SNW1, BUD31, PDCD2, CIAO3, XAB2, SNRNP25,
CDCA8, PWP2, MAK16, SNRPD2, POLE, PSMA5, RPL31, DTL, NUP43, MARS2, RPL27, RPS16, PFDN2, MRPL57, RPS8, SCAP, SRSF7, SF1, SRBD1, UBTF, DNAJC17, CPSF4, POLD3, RPL32, GINS1,
POLR2A, UBL5, EXOSC8, XRCC6, PELO, UBR4, PELP1, NUP85, DDX55, CDC27, GPN1, SUPT5H, SUPT6H, TIMM10, EIF2B3, RPLP0, NIFK, EIF3I, LYRM4, CWC22, SBDS, PSMD4, SEC61A1, VHL, TRAPPC1,
COPS5, BRF2, SBNO1, RPS17, PSMD13, RPLP2, WDR75, RSL1D1, HSPA9, INTS11, HAUS1, POLR2E, SNAPC1, RPS13, NUP133, PSMD6, PDCD11, DAD1, YJU2, NSF, POLR2D, LSM7, FEN1, ARL2, NACA,
NOL9, TRIAP1, EIF4A1, SLC39A7, MCM5, NUP205, DHPS, TCP1, KIF18A, ARMC7, PMPCB, MED8, DDX10, ATP2A2, CHEK1, ZNHIT2, DDX54, IARS2, SFPQ, BIRC5, CRNKL1, PSMA7, CSNK2B, TUBGCP2, RPP40,
KARS1, INTS3, RPL27A, CPSF1, RPS3, CRCP, MTBP, CCT2, SAP18, POLR2B, CCND1, SEC13, DHX8, RCC1, NAA50, DTYMK, ELOB, GEMIN6, RPS6, CDAN1, FCF1, ELP5, CKAP5, SAP30BP, RPL19,
KTI12, GARS1, IMP4, NMT1, ISCU, RMP64, PCBP2, TAF6, CDC7, METTL16, TBCB, NUP93, TSR1, PSMA2, UTP20, EIF3B, NOP2, DYNC1I2, ATP6V1A, NAA15, DHDDS, ACTL6A, URB1, DDX47, BUB1B,
ZBTB11, MRPL21, RPL14, AFG2B, PSMD3, SPOUT1, CHMP2A, EIF3A, RACGAP1, CHERP, HARS1, RPL5, RPS24, HAUS5, POLR2C, GNL2, MNAT1, H3C15, EXOSC6, TRAPPC4, PCBP1, NOP56, MTREX, BRIX1, PRMT1,
NUS1, U2AF1, CIAO2B, ELP6, TRNT1, WDR12, UBE2N, EIF2B2, RPS19, RPS25, ATP6V1G1, RPL7, SUPV3L1, RABGGTB, PRPF38A, NUF2, PRMT5, GTF2A2, GTPBP4, VMA22, FBL, WDHD1, MCM2, INTS6, RAE1,
NOC4L, H2BC11, MLST8, PFDN6, TAMM41, NSMCE3, RPL3, POLR1A, GSPT1, HDAC3, SNRNP35, AURKB, ELP1, SCD, PSMA4, DCTN5, CDC5L, ERH, EIF4A3, TOP3A, DYNC1H1, GTF3A, PPP1R12A, SYS1, SNAPC5,
HSPD1, GTF2E1, PSMC3, NUP107, HNRNPC, PRPF38B, HSPE1, RPL38, SLC7A6OS, TINF2, ALG11, RPP30, GGPS1, EIF5, BRD4, CUL1, CLTC, BYSL, IPO9, WDR55, BUD23, PI4KA, TBCA, RPL17, HNRNPH1,
SEH1L, CAPZB, HSPA5, USP5, RRN3, IMP3, RPL35, COPS3, MCM4, RNMT, PPP4C, SRP14, PHB2, HYOU1, EIF3CL, KANSL3, ALG14, PAXBP1, POLD1, ISY1, BRF1, UPF2, ANAPC4, NOP10, DNAJC9,
PTPN23, RRS1, ECT2, RPS12, DHX15, DPH3, CDIPT, SAE1, GNB1L, CCT8, SRP54, PDAP1, CNOT3, MCM6, SNU13, DMAP1, PMF1, SMC4, MRPL33, SRSF11, WBP11, NOP16, RPS14, POLR1B, INTS9,
EIF3M, GTF2B, KRI1, NUTF2, SNRNP27, VPS41, TUT1, CLP1, KRR1, EXOSC4, SMC3, YRDC, CHAF1A, SMC2, PPA1, GINS3, MTOR, CCNA2, WDR77, TONSL, ROMO1, ARCN1, RAD9A, PSMG1, PABPC1,
CENATAC, SMG1, RPL26, EIF3D, ATP1A1, NMD3, SPC25, ELP3, FNTB, SYF2, CMTR1, RAD21, ECD, TUBG1, RBM48, EEF1G, CPSF2, SON, PSMC5, METTL1, MARS1, BMS1, RPS27A, GPN3, TAF7,
TRAPPC3, EIF1AD, NAE1, WDR5, TUBB, PPP2R1A, PMPCA, HAUS6, TMA16, ARIH1, CHCHD4, ACTR2, SRSF1, EEF1A1, EFTUD2, NEDD8, CDCA5, PPAN, CPSF3, CSTF1, TOMM40, RPS18, WDR7, MED4, COPB2,
ALG1, RPP14, PSMB2, NCAPG2, SRFBP1, GPS1, SOD2, CHD4, XRN2, SASS6, SGO1, POP1, PPP1CA, ORC6, TRAIP, FIP1L1, NLE1, SCFD1, HNRNPU, SLU7, RFT1, MPHOSPH10, RBBP4, PABPN1, NHLRC2,
WDR74, SNAPC3, RBM39, DDX11, CENPK, CDC40, EIF3E, RPN2, MMS19, LETM1, CARS1, PRC1, TSEN54, MRPS23, TAF1C, DDX42, UBE2M, RPL6, PRIM1, RBM28, DNM2, SF3A3, THOC7, WDR24, TAF5,
TAF8, PAM16, NRDE2, TBCC, CRKL, POLA2, TANGO6, RFC5, MRPS11, USP36, MRPS5, CSE1L, ELL, IARS1, NOB1, CENPA, CTCF, UTP3, WARS1, PPP1R2, MED26, RPAP1, SACM1L, EXOSC10, SF3B3,
KIF23, SRP72, TXN, MRPL4, POLR1H, DCTN6, INTS5, GPN2, RABGGTA, TOMM22, GRB2, SUPT16H, SSU72, RBBP8, GAPDH, NVL, CCNH, SENP6, MRPL49, RBM14, NOP58, EBNA1BP2, TPI1, POP7, TMED7,
SMNDC1, IPO11, SNAPC2, WNK1, RRP1, RPA3, HNRNPM, STRAP, SSRP1, PKM, ZBTB35, SNRPC, AK6, RPL15, CACTIN, PSMC2, IPO13, MAD2L2, SNRPG, RPAP2, FDXR, ILF3, NSMCE1, TRAPPC8, COPS4,
AURKA, NPLOC4, THOC3, MRPS6, ERCC2, CDC6, RBBP5, CTU2, HINFP, MRPL16, PSMG2, RPL18A, DARS1, NUP88, AFG3L2, YKT6, RPS15, TPX2, ZNHIT3, EXOSC5, AFG2A, POLR2G, MRPL18, TTC4, FOXD4,
TTI2, TICRR, TARS2, CHORDC1, CDC37, CDK9, TUBGCP3, POLR3F, NCAPH2, BORA, CHMP5, RGPD6, COPE, MRPL53, ACTR6, EIF5A, SMN2, ANAPC1, LSM4, RPL7A, DDX18, TNPO3, COG3, SART1, EIF6,
NSA2, EPRS1, GTF2H4, SNRNP70, IK, LSM3, MTPAP, UBA3, PTCD3, NOP14, CINP, RPL36, EARS2, NCBP1, MRPL43, TPR, H2BC6, FMC1-LUC7L2, NELFA, PGS1, CDT1, RPL13, POTEG, ZNF830, ACTR8,
RARS2, CCNK, VPS51, RIOK2, PCID2, RPF1, DNAAF10, RPS23, UPF1, NRBP1, CIAPIN1, TRAPPC5, TOMM20, RPLP1, ESF1, METTL14, RBM19, GRPEL1, TELO2, URM1, POLR2K, SF3B2, WDR3, AHCTF1, SMARCB1,
PKMYT1, SHQ1, EWSR1, CSTF3, METAP2, ELAC2, CENPN, ILF2, JAZF1, RPTOR, MDN1, EXOSC2, TRAPPC11, INTS7, UBE2I, VIRMA, SMG6, MRPL38, EP400, ZNF492, RTRAF, POLR2H, OIP5, UFD1, CTR9,
TBL3, DDX23, PSMB7, PRPF6, VPS33A, SART3, MFAP1, PSMB1, CNOT1, PIK3C3, MAD2L1, RAD51D, ACTR10, INTS1, SYMPK, PPP2CA, POLR1F, MRPS14, QARS1, PPP1R10, TTC27, PRPF40A, NUDT4, ENO1, RTTN,
RPL23A, ADAT2, ZMAT5, ST20-MTHFS, BOP1, PHB1, PDE12, MED6, RBM17, DR1, RPS5, UBA2, VPS13D, THOC1, GTF2A1, PPP1R8, PRELID3B, POLR3E, NRF1, VPS28, H2BC13, RIOK1, RRP7A, KCMF1, AQP7,
LSM6, NAT10, PSMC6, YEATS4, CDC42, ZNG1B, ANAPC5, PPIL4, DDOST, TIMM44, GRWD1, MED17, METTL3, BRD2, PTBP1, TTI1, POLR1E, NAPA, RPS3A, INTS4, PSMG3, TIMM13, POLR2F, PLA2G10, BANF1,
TWNK, GINS4, MAT2A, SNF8, PTPMT1, WDR73, PC, PPIE, MRPL10, FBXO5, HEMK2, PSMD1, RBM8A, PLK4, PSMD2, GGTLC2, ARHGEF7, NPAT, PYROXD1, NUP62, PRPF3, RRP15, CCNB1, EIF2B1, MIS18BP1,
GFER, IPO7, URI1, YBX1, PPP1R11, EIF4E, HARS2, NDOR1, SRP19, PPP1R15B, PREB, SETD1A, SNIP1, SNUPN, WWTR1, PGAM1, EMC7, MIS12, DIS3, ZCRB1, ANAPC13, KATNB1, SRRM1, AARS2, CTDP1,
POLD2, MED9, NHP2, ATP5F1D, FARSA, GTF3C6, RBMXL1, EIF2B4, SNRPD3, CTNNBL1, MRPL39, MBTPS1, RBBP6, RNF4, NFYC, NUP160, PRPF4, XPO5, VARS2, CDC73, KDM8, DENR, WDR46, EMC3, AGAP6,
TTK, RTCB, RAB10, MCM3AP, BDP1, NDC1, DICER1, CCDC86, GEMIN4, TUBGCP5, AQR, DIMT1, BUB1, EIF3F, NOP9, PPIH, ABCE1, SEC63, GJA3, KRABD5, TOE1, NOTCH2NLA, RPS2, LSM11, ELP2,
PCF11, CHCHD1, TXNL4B, TSG101, SEM1, OR4F4, CNIH4, INCENP, MRPL55, ANAPC15, MSTO1, MRPL12, DNM1L, DDX20, SPDL1, PPARGC1B, FAM86B1, CEP131, SDHD, MCM3, DHX36, FXN, KAT8, CYB5B, EIF4G2,
NXF1, PPP6C, CENPH, MRPS24, COX17, EIF3H, TIMM29, DNAJC11, TARDBP, RCC1L, NAF1, MAGOH, NUDC, DDX27, MOCS3, COPZ1, YJU2B, MRPL41, H2BC4, CUL2, KDM2A, CEBPZ, MED7, PNPT1, RAB6A,
PSMC1, KLC2, XRCC3, CCT5, FARS2, GET3, MRPL14, NCAPD2, EEF1B2, STX5, TMED2, PGD, UTP18, COPS8, RPF2, USPL1, SRSF10, DCTN2, TFB2M, MED22, CDK6, HSCB, BCLAF1, DNAJC8, MCMBP,
GTF2E2, ANKRD20A2P, TPT1, PNN, TMEM258, MAX, SNAP23, GTF2H2C, RPS7, RBAK-RBAKDN, BUD13, LTV1, CYCS, IFITM3, DDX59, CENPT, ACTR1A, TOP1, EFL1, KIN, WDR4, H2AC20, USP8, COPS2, NCAPH,
PES1, WDR70, UTP25, GET1, MRPL9, DNAJA3, PRORP, MRPS27, DPH6, EXOC4, H2BC14, C19orf53, TBCD, TSC22D2, MRPS16, TTC1, NUBP2, BANP, RNPS1, TSEN2, OSTC, PNO1, MRPL34, UQCRH, CCAR1,
MRPL27, DOHH, KRTAP5-7, DSN1, EIF2B5, SRP68, ATP6V1E1, PHAX, RCL1, RPE, MIOS, SIN3A, GMPPB, TLN1, HYPK, GABPA, RPAP3, NBAS, PARS2, NOL12, EXOSC7, IFITM2, MRPS12, UBA5, NAA25,
MED18, CCDC59, LARS1, MRE11, MRPS9, CWF19L2, RPL34, RAD51, TERF2, AKIRIN2, DDX24, RPUSD4, DCTN3, CEP152, NOL7, ZNF207, ADSL, DDX1, PSMD11, BCAR1, RPL28, ATP5F1B, RICTOR, MRPS18B, CLSPN,
SNAPC4, CCT6A, SRSF6, ZC3H8, NDUFS5, MRPS35, EXOSC3, AAMP, ABCF1, KANSL2, NDUFAB1, TICAM2, GTF3C4, PRKRIP1, EPN3, CDK11A, RANGAP1, MRTO4, ZNF559, EIF4B, ORC1, UBE2D3, SRP9, UFM1, GNL3,
CMIP, PTPA, TOPBP1, TAF6L, SARS2, LAMTOR3, DCLRE1B, AHCY, ANKRD49, LSG1, EIF4G1, FAM25G, SFSWAP, RAD17, LAMTOR4, ING3, MRPL15, SUGP1, NOM1, ZC3H18, NOC2L, SMC6, RPSA, MRPL13, ATR,
SCYL1, CHMP4B, MRPS25, CHTF8, POLR3C, EXOSC9, PAF1, RPL41, GTF3C1, KAT5, NAA20, SMG5, SRRT, TP53RK, FAM133B, NUP214, MRPL40, LARS2, PDCD5, HAUS3, SEC61G, VMP1, MRPL23, WHAMM, TFAM,
METAP1, ACOT12, NPIPA1, POLG2, HSD17B12, SUMO2, RTF2, CPSF6, TGS1, NPM1, VPS54, KLF5, MED28, HAUS8, TPRKB, ATP5MF, RPS27, TUBGCP4, RARS1, PSMC4, MRPS18A, LINC03124, CENPC, SKA3, TIMM9,
INTS2, UTP23, MYBBP1A, THOC5, DPH2, VPS18, THG1L, INS, FTSJ3, ATP6V1D, DCTN4, SRCAP, MRPS21, STX18, H3C13, FIS1, PPP1R7, GCN1, PCNX3, ZNF442, NXT1, SLC7A5, HAUS4, CCDC174, DDX6,
COX5A, ISCA2, PPIA, CAP1, MRPS31, ANKRD36, PLRG1, C19orf25, NFYB, SPCS2, MRPL37, MRPL20, RANBP2, TRMT61A, OTOP1, NUP98, PFDN1, COASY, EFR3A, YEATS2, DDX51, UQCRC2, CEP97, MRPL36, GFM1,
SLC25A26, TAF1B, RNF8, UBE2C, PPA2, HAMP, TBCE, ACTB, ARGFX, LCE1C, MRPS34, CENPE, EEF2KMT, GLMN, MYBL2, DOLK, MRPS30, INTS8, ATP6V0E1, MRGBP, WDR33, TCOF1, UTP11, TAF2, RINT1,
WDR83, DHX9, AURKAIP1, TIPIN, TUBA1C, MRPS26, ZNF676, PDPK1, MVK, UBAP1, EXOSC1, ATP6V1C1, LRPPRC, VEZT, MIPEP, ICE2, TUBE1, AGAP5, CCDC144NL, RPS19BP1, PPRC1, PHF12, HJURP, RRAGA, COA7,
ZNF407, H2AC12, MRPL45, NOP53, TEX10, UQCRQ, DPY19L2, ORC4, SKIC8, UBE2L3, MRPL17, HMGN2, ZNF253, INTS12, POP4, WTAP, PPIL1, REV3L, NFRKB, SMARCE1, GMPS, NKAPD1, ALG6, MST1, MRPL19,
KRTAP4-2, GTF2F2, YY1, THAP11, DDX21, ESS2, INO80B, CEPT1, NOL11, DHODH, ARMC5, GOLGA8K, STIL, HSPE1-MOB4, ZBTB17, ANKRD11, RABIF, ZFC3H1, QRSL1, MED21, RHOQ, GOSR2, ELOA3BP, BARD1, UBC,
GSTT2B, ATF4, TSPYL5, ORC5, CYB5R4, RNASEH2C, ZNF254, ACACA, USP39, HIRA, GEMIN7, H3-3A, TUBGCP6, RPS21, SKP1, CTU1, TAF10, H2BC18, HNRNPL, PPIL2, ACIN1, SSB, FNTA, SPRTN, CEP192,
GTF3C5, YPEL5, PIK3CA, COQ2, PRRC2A, PSMD12, UFL1, TRIR, PNKP, OR11H1, PTCD1, MRPL32, MRPS22, POLRMT, COX7C, DHX29, MFN2, SRRM2, ALYREF, OLFML3, SF3B6, NUBP1, MRPS7, AP2S1, EMC4,
NAPG, HSPA14, WDR25, NDUFAF3, LRRC37A3, POLR3D, SLC35B1, MEPCE, NOL8, SNRNP40, SPATA31A6, RUMY2, SKP2, DPH5, TEDC2, GTF2H1, NCKAP1, TSFM, PFDN5, GBF1, NUP35, USP10, C1QBP, CASC3, TFIP11,
KANSL1, ISG20L2, EMC1, SPCS3, TP63, MRPL2, COG4, NUP155, PRKRA, PRDM10, CHMP3, FAM32A, NDUFAF8, HLA-C, PSME1, UBE2S, SGF29, POLG, SREBF1, PPY, CFL1, ARGLU1, CSNK1A1, EPC2, KNTC1,
ZNF317, MRPL35, VMA12, SDHAF2, CHMP7, MRPL30, ADAT3, MRPL44, GTF3C2, TUBB8, NUP153, USP7, SURF6, LAMTOR2, ACTR5, ZNG1C, RMI1, TRA2B, BTF3, LAMTOR1, NDUFA11, COX5B, MYH9, RBM4, MAU2,
ZW10, NR2C2AP, NPIPA5, NSUN4, UBR5, HMGCS1, ACTR1B, CRLS1, MRPL46, TADA2A, ARFRP1, MED20, KNL1, CFDP1, TBC1D3B, TRMT5, EXOC5, TIMM22, COG6, RPL36AL, FNBP4, MTG2, GOLGA6L1, FOSL1, AASDHPPT,
COG2, RSRC2, CTBP2, RPL17-C18orf32, RRAGC, AP2M1, RPL7L1, ALG1L1P, UCHL5, MRPL54, DRAP1, UNC50, OST4, ATP5ME, ERVW-1, VPS35, PITRM1, LRRC37B, H2AC13, NELFCD, DCPS, ABHD11, CAND1, GAR1, ITGB7,
DDX19A, ORC3, GTF3C3, TM7SF2, SPTSSA, MED29, ATRIP, UQCRFS1, LSM10, MTRNR2L8, UXS1, DDX39B, INO80, ABT1, H3-5, TEDC1, PIK3R4, NFKBIE, NDUFB6, SLC2A1, TNNT2, NUCB1, LTB4R2, CCP110, DHX16,
PRAMEF6, CFAP20, ZNF574, C9orf78, TEN1, MRPS10, ATL2, NDUFA2, ZFP69B, KMT2D, GPR61, SPDYE1, BRCA2, WDR1, ALG8, TFRC, FOXL2, UQCRB, PPP1CB, DNTTIP2, MED19, DDI2, ACHE, ARPC4, SDC1,
TIMM23, LENG8, WDR83OS, SLC25A3, PYM1, UBA52, ZNF284, ASF1B, OR1E2, CMPK1, YTHDC1, SUGT1, FDX2, BCAS2, SSBP1, MED1, C1D, STON1-GTF2A1L, ZNG1E, E4F1, NDUFS8, ZNF506, YAE1, GLE1, FASN,
AAAS, TTF2, NDUFB4, COX6C, TRIM37, PABIR1, ATP6V1H, 729574, TIMCC, PPAN-P2RY11, KRT17, PWP1, TERF1, LSM5, GOLGA8N, H2AX, MAPKAP1, CTPS1, TRMT10C, OR7A17, SCNM1, WDR26, ZCCHC9, CFLAR, TAF4,
OR5K2, PISD, DOLPP1, USP37, MRPL28, MRPL51, POU5F1B, ITGB1, SINHCAF, HECTD1, GRK2, SUPT4H1, URB2, SERBP1, SRPRB, RRP9, JMJD6, NDUFB9, MAP3K11, NDUFB7, NELFE, MRPS2, SETDB1, RHOA, CHTF18,
CAPRIN1, ATP5F1E, NDE1, FRG2, KIF14, GOLGA6L6, RNF14, LIMS1, DLG1, TUBA1A, CADM4, RIC1, MZT1, ELOC, PLGLB2, STARD7, TEPSIN, TMSB10, HMGCR, TMEM82, NISCH, LTBP3, ZNF468, AATF, SNRNP48,
MRPL48, UBQLN4, NPB, HGS, METTL17, NBEAL1, DDX46, TKT, UTP6, PET117, NDUFA9, RPP25L, NDUFA6, KRT10, GLRX5, KPNA6, GALP, WBP1, HOMER3, SPRR2G, PPME1, MICOS10, NUCLEOLIN, ERCC3, DHFR,
NOPCHAP1, RHEB, E2F6, MRPL22, MRPL47, NDUFB10, MRPL3, HNRNPUL2, COX15, KIF2C, RNF40, KRTAP21-1, ATP5F1C, ZSCAN20, PFN1, RNASEH2A, AKIRIN1, TMEM130, CS, CBX1, CYC1, GOLGA6A, NAGLU, NPIPB6, DDX19B,
GTF2H3, AP1G2, TYMS, CCDC9, TCERG1, NAA30, ZMYND8, SCAF1, LIN9, KAT7, ACSL3, CCT7, SUDS3, GRSF1, SYT12, STIMATE-MUSTN1, SLC4A5, ASNS, DERL2, MTRNR2L1, SIPA1, XRCC5, CHMP1A, CYS1, GPI,
TNPO1, EIF3L, RAD51C, CNOT2, TEKT2, PPP1R35, BORCS5, HS6ST1, DIPK1A, ICE1, LARP4, CXCL14, OR7A10, ILK, SAP130, STAG1, GSTM4, HOXC10, RANBP3, TMED5, GPATCH1, SLC25A28, ERAL1, KDSR, MGA,
ADRM1, DHFR2, KLF7, SLC25A10, BAP1, DNLZ, NPIPB5, BRAT1, ZNF687, BCL2L1, RBM42, THAP12, C12orf56, HMGA1, ZNF382, XPOT, HAAO, CABP4, ANKS6, MOG, B4GALT3, SGCE, COG8, DAP3, CXXC1,
PDE4DIP, WAC, DET1, FLII, DYNLL1, ARID1A, NUDCD3, TBL1XR1, EXOC3, PTPN11, RNF168, MRPS28, NASP, CPAP, ZFP36L1, TIPARP, NUP54, SCGB1D1, ZNHIT1, HUS1, POT1, MT2A, CDK2, ANLN, SLBP,
CARM1, VPS29, SMC5, IMPDH2, PFDN4, DDN, RTF1, SP5, CACNB3, P2RY6, PGPEP1, H2AC8, PDCD7, TSEN34, TFDP1, ATP5PB, RRP36, EPOP, TMEM165, CDC50A, TPP2, CEP135, DBF4, BRD1, RSPH10B2,
TBP, ZNF816-ZNF321P, NIPAL2, QRICH1, IFT70A, NPM3, H2BC21, BRMS1, OGFOD1, SDAD1, PPP1R14B, TRIM49C, TOMM70, COP1, OTX1, XRCC1, VPS37A, SRPRA, IQCC, GPAT2, NDUFB3, ZNF217, TEAD3, MKRN1, CCNL1,
NSMCE2, RELA, STAT5A, PIGH, ERBB2, ZNRD2, MEN1, SYT5, STRIP1, FPGT-TNNI3K, CASTOR3P, RPIA, ZNF763, WDR59, UNC45A, ANKRA2, RPL30, SETD2, CIRSR, BCCIP, TACC3, TRIT1, KRTAP5-9, MYG1, TAF11,
RAD54L, NAA35, FAM219A, CWC25, SLC26A10P, CFAP410, NBPF3, MSL1, DPH1, DPPA5, TYW1B, SMG7, MRPS18C, GATC, PTK2, KRT8, POGZ, CWC27, NGLY1, EAPP, WDR36, RNF123, FCGR1BP, PCDHA4, DCTN1,
STUB1, NOLC1, ELOF1, ARID2, GATAD2A, ZC3H11A, HNRNPA0, CNOT9, ATP5PF, HCRTR1, EHBP1L1, COQ4, KRT7, OR1D2, XRCC2, CRIPTO, SLC22A9, H2AC4, PSMD8, PARN, TMEM64, SLC22A25, BRCA1, MEX3A, CLK2,
GPR17, ANAPC10, VPS37C, TRIM49B, TRNP1, COQ5, CDC42SE1, ARPC3, POC1A, PDCD6, SLC9B1, MINDY2, PRODH2, CEP85, MAST3, SOS1, FDX1, PCSK9, KCNK4, NFYA, PLEKHG3, KRAS, TUBA1B, MVD, TBX10,
SLC35B2, ELMOD3, U2SURP, ZFP1, TRMT1, PRKAR2A, RPL29, EXOC8, NDUFAF7, TPM4, NDUFS7, CCNC, TUFM, IFT57, TSLIG1, MRM2, EIF1, C1orf74, RBM15, CARS2, MCRS1, OR1J1, OR2T3, GMNN, CPAMD8,
SYVN1, PRPF39, MED24, SLMAP, IGSF3, VRK1, ARHGEF28, TRIP6, NSL1, VPS4A, RASGRP2, TULP1, JUNB

Screen: Cell-essential genes in VM-CUB-1
To identify gene hits at an FDR < 0.05, ORCS estimated FDRs for the CERES Avana dataset using customized gold-standard positive and negative sets of genes. The custom positive set included genes essential in at least 90% of cell lines in both the CERES Avana dataset (PMID:29083409) and the 10 lines included in Bertomeu et al. (PMID:29038160). The custom negative set included genes essential in zero cell lines from one of the two datasets and in <=10% of the other dataset.
Cells: VM-CUB-1 (Bladder Carcinoma)
Setup: Timecourse, 21 Days
Phenotype: cell proliferation
